Organism: Homo sapiens
Source: CM4AI KOLF21J CRISPRi Gene Perturbation Atlas, Harmonizome

Up-regulated genes (253):
LRRC63, BCAS1, PTGFR, NYX, RIPK4, SMPDL3B, ANKRD2, MYL7, FADS6, ADAM33, RIC8B, APOA1, ACSM1, TMPPE, KLHL6, TMEM18, HSD3B7, OXSM, VWA3B, FDFT1, ZNF552, MYOM3, CYB5D1, WDHD1, LGALS9,
DCDC2, NUDT8, HAP1, GNG5B, EPN3, ADAD2, FAM9B, TEKT3, ARMCX6, IQCM, CA7, CLEC18C, ERICH6B, ADAMDEC1, TMOD4, NPFFR1, CEP131, METTL9, ZDHHC1, KCNH7, RAX, OR2B6, TMEM71, MAGEB17, SH3RF2,
NHLRC1, ACOT1, FBXL20, HARBI1, NTN4, CCL5, ZNF124, GJB4, TIPRL, SPI1, EDN3, HBZ, DCAF4L1, AOC1, SP8, ADAM29, ROBO4, P2RY11, SPDYE17, CAV1, PVALEF, GYPB, ZNF664, TBC1D30, FAM204A,
PGM5, CFAP299, CKAP4, VMO1, SMIM32, ALKBH2, GSTT2, M6PR, SORCS3, NPY, APMAP, HPD, DOK2, MMP20, TSHZ1, TMEM233, TDRD6, HECTD2, CCDC196, AGBL1, UPK2, CHRNA10, HSPB8, SYTL3, EFCC1,
ZPLD1, SPINK4, SLC2A6, PRDM4, LCN2, ANO9, ZNF136, ATP13A5, TRAPPC11, SLC22A13, CDKN2A, MAGED4B, TMEM229B, TMEM88, TTC16, WSCD2, UPK3B, SDSL, CRYGB, LRRC69, ZFP92, SGCG, NEU4, CELSR3, MUCL1,
CYP2A6, GOLGA8N, CAD, EMP1, CARD6, CEACAM20, DNAJB6, HSD3B2, TAPBPL, SPATA9, SUN3, THAP5, CPHXL2, BRICD5, CASP5, GPX4, DNHD1, ZNF764, FSTL5, ZCCHC10, RAB27B, BIRC3, AKR7L, EPHA6, GHRHR,
TTLL2, PCDHA3, LST1, PRDM12, FOSL1, COL25A1, BHLHA15, CLCNKB, RIPPLY3, C22orf31, HBB, SPATA12, MAP3K9, DMRTC2, C1orf162, NUDT16L1, ATRN, IGFBP3, SLC38A8, SAA4, BFSP1, GOLGA8R, NPIPB7, ZNF70, LOC112694756,
SCN3A, LBP, LY86, DERL1, ETV3L, HES3, CEBPA, FCGR2A, STPG3, TMPRSS7, SIX1, CD8A, PARP15, HEPHL1, DDN, TRIM74, FOSB, OR52P1, LTB4R2, HEATR9, GPR151, TAS2R30, PPEF2, POU3F4, FAM153A,
UPP1, OR6J1, MYH7B, NUDT10, LPO, VSIG10L2, CSNK2A3, GLRB, HEMK2, CPSF4L, ROPN1L, ABCD3, PDGFC, TMEM273, USH1G, PRRT1B, CIITA, CBY3, ITGA1, INKA1, DHDH, ENTPD2, TIGD3, TTLL9, GPATCH11,
MEMO1, DNAJC12, NCDN, TMIGD2, DCP1A, MAP6, CORO1C, RAB31, PAX7, SH3TC2, ZNF106, OR6B1, ADAM12, DEUP1, PRAP1, PIWIL1, ANKRD17, MRPS33, CFAP119, RGPD1, DSC1, CCDC177, SMKR1, LRRC55, ARSF,
PNLIPRP1, S100A2, GPRASP3

Silenced gene: MXRA7
